Set: imatinib DB00619 human GSE1922 sample 2519
Species: Homo sapiens
Database: Enrichr library Drug Perturbations from GEO
Study: GSE1922
Set type: genes differentially expressed after treatment with a drug or compound
Resource: http://www.ncbi.nlm.nih.gov/geo/

Up-regulated or higher (226):
CCDC92, DAAM1, ALAD, MAN2A2, IQGAP2, ERMAP, RHCE, AK1, ABCA8, TFR2, FEZ1, EHD1, RGCC, SPTA1, PRR5, EHBP1L1, CCDC22, FGFR3, GPNMB, ZFPM2, MARCHF2, TUBB1, NINJ2, KEL, ALAS2,
NNT, HBZ, SLC29A1, CROCCP2, TJP2, SLC4A1, FAXDC2, ST6GALNAC4, DECR2, MYL4, TPGS2, NPL, TENM1, SLC10A3, TSC22D1, HBA1, CHST2, BPGM, ATP6V0D1, LBH, CELSR2, PITX1, RCOR3, PIGZ, HBBP1,
HBQ1, FRAT1, NEU1, CPOX, ABHD5, PIK3R1, ADD2, GYPA, S100A4, TAL1, SCPEP1, IMPA2, UROS, SELENOP, MGST3, SLC39A8, GYPB, CDKN1C, PIGQ, MRC2, NPC2, UPF2, ALOX5, SERHL, NPRL3,
YWHAH, OAT, TCF4, SLC67A1, SH3YL1, PLD3, MAN2B2, TPP1, AMMECR1, FLOT2, CSPG5, PSAP, LMO2, KCNN4, RHD, NCOA4, CYBRD1, MPPE1, RNF187, APOE, DHRS1, VAT1, MICALL2, GFI1B, HBB,
DUSP1, UGCG, SLC30A1, LTBP3, FRAT2, EPOR, LXN, ARRB2, CSTB, SP140L, LGR4, WASHC2C, GSTM2, PKLR, RPS6KC1, ANK1, EPB42, DMTN, NARF, SLC22A4, SH3GLB2, ZNF273, CPQ, CCND3, TMOD1,
CYP3A5, GRN, FECH, GYPE, H2AC8, ANKRD13C-DT, CAST, TP53BP2, YPEL5, AQP1, TMT1A, HMBS, KLF1, SLC25A37, DHTKD1, PISD, SIPA1, ANXA4, CAT, SORD, PALM, TSPAN32, TNNI3, EPB41, TESC,
FBXO3, NCOA1, ATG14, NFE2, AHSP, PLA2G12A, RELN, PPT2, IQSEC1, PHYH, TBC1D2, TST, GALNT6, FOXO3, ASAH1, LGALS3, BLVRB, GYPC, CLCN3, RSRP1, TRIM58, INHA, EIF2AK1, TAX1BP3, SERPINI1,
GLRX, KIAA0513, GDE1, PARP12, TNXA, ZNF652, TRANK1, ZNF117, SLC7A8, SIRT2, PFDN5, PARVB, MYO18A, SLC22A5, ICAM4, C11orf21, OBSL1, BTG2, RBM38, KLF10, DUSP21, NME4, CTSB, H2AC25, RNF123,
CITED2, CLIC3, BSG, FKBPL, OPTN, XK, LONP2, TMEM131L, ALDH1A1, RASA4, SH3BGRL, GLB1, PPOX, UCP2, WDR7, FRYL, GALNT10, SELENBP1, APOD, KLF3, SERPINF1, COL18A1, SLC30A10, HBD, AMHR2,
KAT2B

Down-regulated or lower (374):
ABCE1, ACLY, ACSL3, ACSL4, ACTL6A, ACTR6, AHCTF1, ALG5, AMIGO2, ANKRD55, ANP32E, ARG2, ARHGDIB, ARL4A, ASNS, ASPH, ATF3, ATG101, ATP2A3, ATR, BAMBI, BCAT1, BCL2L1, BHLHE40, BID,
BMP2K, BRIX1, BUD23, BZW1, C1QBP, CAAP1, CALB1, CAP1, CAPG, CBFB, CCDC86, CCNB1, CCND2, CCNH, CCT6A, CD24, CD3D, CD53, CD69, CDC20, CDKN3, CDR2, CEBPB, CEBPG, CENPA,
CEP55, CFH, CFHR1, CHAC1, CHD1, CHORDC1, CHUK, CIB1, CISH, CKLF, CKS2, CMTM6, CNIH4, COTL1, CREM, CRY1, CTH, CTPS1, CTSC, CTSH, CUTC, CXCL2, CXCL3, CXCL8, CYB5B,
CYCS, CYP51A1, DAB2, DAPK1, DCAF17, DDA1, DDIT4, DDX10, DDX18, DDX21, DDX39A, DHCR7, DLEU2L, DNAJC10, DNAJC12, DNMT3B, DPAGT1, DUSP5, EBNA1BP2, ECT2, EGFL7, EGLN3, EGR1, EIF2AK3, EMG1,
EML4, EPB41L2, ERAL1, ESYT1, ETV5, EXOSC8, FABP5, FAM216A, FAM3C, FBXL14, FCGR2A, FCGR2C, FDX1, FGF2, FN1, FNDC3B, GABBR2, GABRE, GART, GBE1, GCH1, GCLM, GCSHP5, GFPT1, GMFG,
GNL2, GNL3, GOT1, GPN3, GTF2H2C, HAUS6, HEATR1, HERPUD1, HES1, HHEX, HIBCH, HK2, HMGCR, HNRNPA3, HNRNPAB, HOMER1, HSP90B1, HSPA13, HSPA4L, HSPA5, HSPA9, ID1, IDH3A, IDI1, IER2,
IER3, IFITM2, IFT57, IGFBP4, IMP4, IMPA1, INHBE, INPP1, ITGA5, ITM2A, ITPR1, JPT1, KCNK5, KCTD9, KIF11, KIF14, KIF2A, KPNA2, KRT10, LAPTM4B, LCP2, LONP1, LRP12, LRP8, LRRC8B,
LRRC8D, LSG1, LY6E, LYN, LYPLA1, LZTFL1, MAD2L1, MAFF, MAGOHB, MAK16, MANF, MARS1, MBNL2, MCCC2, MCL1, MEF2C, MIF, MIR21, MLLT11, MRPL19, MRTO4, MSMO1, MTF2, MTHFD2, MYB,
MYC, NAA15, NACC2, NARS2, NDC1, NDUFAF4, NFE2L2, NFIL3, NIBAN1, NIP7, NME1, NOC3L, NOLC1, NOS3, NQO1, NQO2, NUDT15, NUP58, OPA1, P2RX5, PA2G4, PAK1IP1, PALS2, PAQR3, PBK,
PCK2, PDE4DIP, PEA15, PELI1, PFAS, PHACTR1, PHACTR2, PHLDA2, PIBF1, PIGA, PIK3CB, PKM, PLCL1, PLK1, PLXNA1, PMAIP1, PMP22, POGK, POLR3E, POLR3G, PPID, PPP1R26, PRF1, PRKCB, PRMT1,
PRR16, PSAT1, PSMD12, PSRC1, PTPN7, PUM3, PUS7, QTRT2, RAB11FIP1, RAB31, RAB8B, RABGGTB, RAI14, RBM28, RCHY1, RCOR1, RHOB, RIOX2, RPL39L, RPP40, RRAS2, RRN3, RUVBL1, RUVBL2, RYBP,
S100A11, SACS, SAMSN1, SCG3, SDF2L1, SEH1L, SEL1L3, SERPINB9, SH2B3, SHMT2, SLC16A1, SLC19A2, SLC20A1, SLC25A32, SLC26A2, SLC2A14, SLC2A3, SLC35F2, SLC35G2, SLC38A1, SLC38A2, SLC39A14, SLC7A11, SLC7A5, SLCO4C1,
SMAGP, SMURF2, SMYD3, SNAPC1, SNRPA1, SOCS2, SPC25, SPDL1, SPTSSA, SRGN, SRM, SRPRB, STARD8, STIP1, STK26, SYNCRIP, TAF1A, TBPL1, TFAM, TFB2M, TGIF1, THAP9-AS1, TIMM10, TIMM13, TIPRL,
TMA16, TMED5, TMEFF1, TMEM158, TMEM177, TMEM185B, TMEM231, TMSB10, TMSB4X, TNFAIP8, TNFRSF10B, TNFRSF1A, TNFRSF21, TNPO1, TPM4, TPP2, TPST2, TRIB3, TRMT11, TRPV2, TSEN2, TSR1, TUBB2B, TXNRD1, UAP1,
UBE2S, UCK2, UTP11, UTP3, VARS1, VASP, VIM, WARS1, WDR3, WDR43, WT1, XBP1, YARS1, YES1, YRDC, ZBTB11, ZMPSTE24, ZNF175, ZNF239, ZNF267, ZNF593, ZNHIT6, ZNRD2, ZYX
